Beta-Naphthoflavone-1500 mg/kg in CMC-Rat-Liver-3d
Rattus norvegicus, Enrichr library DrugMatrix

Set type: genes differentially expressed in rat or human cells and tissues after a compound
Resource: https://ntp.niehs.nih.gov/drugmatrix/

Up-regulated or higher (317):
Aasdhppt Acaa1b Acads Acox2 Acsl1 Actr10 Adi1 Auh Agxt2 Aifm1 Akr1c14 Akr1d1 Akr7a3 Alg5 Amacr Anapc5 Apoa1 Apoa2 Apoo Arf4 Arf5 Atp5f1c Atp5mf Atp5pb Atp5po
Atp6v1c1 Avpr1a Bckdhb C18h18orf32 C1qb C1s C4bpa C4bpb C9 Ca3 Ca5a Calm2 Canx Cavin3 Cbr4 Ccdc80 Ccl6 Ccs Cd1d1 Cd36 Cd74 Cdc42 Cdo1 Ceacam1 Ces1c
Chka Churc1 Ciao2a Cideb Clec4f Cmpk1 Col4a1 Comt Cox7b Cp Crot Csad Cstb Ctla2a Ctsd Ctss Cxcl9 Cyb5a Cyp1a1 Cyp1a2 Cyp2a2 Cyp2c22 Cyp2c6 Cyp51 Cyp7a1
Cyp8b1 Ddc Ddhd1 Decr1 Dhtkd1 Dmgdh Dnajc3 Dpys Dstn Dusp7 Dynll2 Ebp Ebpl Echs1 Eci3 Eef1b2 Eif2s2 Emc3 Enpp2 Ephx1 Fads1 Fads2 Fah Fgb Fgf2
Fkbp11 Fmc1 Fmo3 Fmo5 G6pd Gadd45a Gc Gckr Gdi2 Gemin6 Gfm1 Gjb1 Gk Got2 Grpel1 Gsta2 Gstm1 Gsta3 Gstp1 Gstt1 Gstt3 Hacd2 Hibadh Hmga2 Hoga1 Hp
Hprt1 Hsbp1 Hsd17b10 Hsd17b12 Hsd17b2 Hspe1 Immt Itih4 Pnp Kynu Lcat Lgals3bp Lhpp LOC100910973 LOC302085 LOC498277 Maf Magt1 Marveld1 Me1 Mgat3 Mgst1 Micos10 Mpc1 Mrpl16
Mrpl17 Mrpl28 Mrpl32 Mrpl41 Mrpl53 Mrps11 Mrps12 Mrps16 Mrps28 Mrps35 Mrps7 Mst1 Mtch2 Nae1 Ndufa3 Ndufb11 Ndufb5 Ndufb8 Ndufv2 Nedd8 Nfe2l2 Nit2 Nlgn2 Nlrp6 Nme1
Nme2 Npc2 Npm1 Nqo1 Orm1 Osbpl9 Otc P4hb Pabir1 Pbld1 Pccb Pdia3 Perp Pfdn1 Pfdn5 Pgam1 Pgap6 Pgk1 Pgrmc1 Pgrmc2 Phb2 Pkdcc Plac8 Plg Polr2g
Pon1 Pon2 Popdc2 Ppp2r1b Prdx1 Prdx2 Prdx4 Prlr Prxl2c Psma1 Psma2 Psma4 Psma5 Psma6 Psmb2 Psmb3 Psme1 Psme2 Pts Puf60 Pxmp2 Rab11a Rab5if Ran Rcbtb2
Rdh11 Rdh7 Reep6 Retsat Rexo2 RGD1561181 RGD1564906 Rnaset2 Rnf130 Rnf181 Rnf5 Rnh1 Rnls Rpl10 Rpl10a Rpl32 Rpl35a Rps10 Rps17 Rps20 Rps3a Rps8 RT1-Da Rtl8a S100a16
Scp2 Sdf2l1 Sec11a Secisbp2l Selenbp1 Selenof Selenop Selenow Serpina10 Slc10a1 Slc25a10 Slc25a20 Slc25a3 Slc3a2 Slc40a1 Slco1a1 Snrpel1 Snw1 Srsf5 Ssr3 Ssx2ip St3gal6 Stmp1 Sub1 Suclg1
SULT1C1 Swi5 Tacr1 Tbca Tbce Tceal9 Thada Thnsl2 Timm23 Timm8a1 Tm4sf4 Tmbim6 Tmed2 Tmed7 Tmem14c Tmem254 Tmem256 Tmem50a Tnfsf12 Trap1 Trim5 Tspan12 Ttc1 Tuba1b Tubb4b
Txn1 Tyrobp Ube2l6 Ugdh Ugp2 UGT1A6 Ugt2b15 Unc5a Upb1 Uqcrc2 Uqcrh Vmp1 Vps29 Washc3 Yipf5 Zfyve21

Down-regulated or lower (283):
A2m, Aadat, Abcb11, Abcc6, Acaa2, Acadm, Acly, Acsl4, Acta2, Acy1, Adamtsl4, Adh1c, Adhfe1, Adora3, Ahcy, Akr1a1, Alad, Alb, Alcam, Aldh3a2, Ammecr1l, Anapc4, Apcs, Apoa5, Apoe,
Arhgef19, Arid2, As3mt, Asgr2, Aspg, Tat, Atf3, Atp2b1, Atp5f1a, Atp5mc3, Azgp1, Baat, Bkgd, Btg2, C13h1orf115, C2, C7h8orf82, Camk1, Cand1, Cbs, Ccl22, Cd14, Cdc50a, Cdh1, Cdipt,
Cdv3l1, CES5, Cfi, Cisd1, Cisd3, Clp1, Copb2, Cops6, Cops9, Cpb2, Cpn1, Cpt2, Creg1, Cul3, Cxcl12, Cxxc5, Cycs, Cyp2c11, Cyp2e1, Cyp2f4, Cyp3a18, Cyp3a23-3a1, Cyp4f6, Dcxr, Ddx1,
Derl1, Dgat2, Diaph1, Dio1, Dlc1, Ece1, Ehhadh, Ei24, Eif4a1, Eif4g2, Eif5, Enpp3, Esd, Ethe1, Exosc5, F10, Fabp1, Fabp7, Fam76a, Fam91a1, Fasn, Fbp1, Fbxo9, Fetub, Fmo1,
Ftcd, Fth1, Furin, G0s2, G3bp2, G6pc1, Gamt, Gars1, Gbe1, Gck, Gclc, Gda, Gls2, Glul, Gnmt, Grhpr, Gys2, H1f0, Haao, Hacl1, Hadhb, Hal, Hao2, Herpud1, Hnrnpk,
Hrg, Hspa5, Hspa8, Ibsp, Icam1, Ifrd1, Igfbp3, Il33, Inhbe, Inmt, Insig2, Isca2, Itih3, Kctd6, Khk, Klkb1, Kti12, Laptm4b, Ldha, Ldhal1, Lipc, LOC120101643, LOC685548, Lrp1, Lrpprc,
Lypla1, Lyplal1, Macroh2a1, Mag, Marchf6, Mbl1, Mdh2, Mgat1, Mgat4b, Mgmt, Mif, Mogs, Mpnd, Mpst, Msmo1, Msrb1, Mvd, Mvk, Naa60, Ncln, Nherf1, Nnt, Nomo1, Nop9, Nr1h4,
Nrbp2, Nrep, Nsdhl, Oaf, Os9, Osgin1, Pacc1, Pah, Papss2, Pcbp1, Pck1, Pdia5, Pemt, Phlda3, Pitpnb, Pkig, Pklr, Pmvk, Ppa1, Ppp1r3c, Prelid1, Prkd3, Proc, Prodh1, Prodh2,
Prph, Prr14l, Psmd3, Pxmp4, Pyroxd2, Qprt, Rarres2, Rbis, Rbp1, Rbpms2, Rdh16, RGD1309362, RGD1565157, Rnase4, Rpl23, Rpl39, Rpl6, Rps15, Sc5d, Sdhb, Sds, Sephs2, Serp1, Serpina3c, Serpina3n,
Serpind1, Serping1, Sert1, Shfl, Sigmar1, Slc16a1, Slc25a25, Slc34a2, Slc37a4, Slc38a2, Slc38a4, Slco2b1, Slpi, Smad5, Sparc, Spcs3, Spp2, Sqor, Src, Srd5a1, Srm, Stac3, Stap2, Stard10, Sult1a1,
Sult1e1, Sult2a1, Sumo3, Sypl1, Tcp1, Tgoln2, Tmed10, Tmed9, Tmem150a, Tmem176a, Tmem205, Tmem97, Tmlhe, Tmt1a, Tpt1, Tram1, Tsc22d1, Tsku, Tst, Ttn, Ube2b, Ubl3, Urah, Uso1, Usp38,
Vdac3, Vegfa, Vkorc1, Vtn, Wbp1l, Wfdc2, Xpo7, Zfp36l1
